Organism: Homo sapiens
Source: Harmonizome dataset CM4AI KOLF21J CRISPRi Gene Perturbation Atlas
Set type: gene perturbation
Association: gene-gene perturbation associations by differential expression of gene A following perturbation of gene B
Measurement: gene expression by RNA-seq

Increased expression (203):
KLHL30, WDR87, ROBO4, SCN2B, CYP2E1, CD40LG, PCDHB7, GRXCR2, UCP3, NR1H4, RRN3, CD93, PCDHA7, RS1, TBX22, SIX3, SIX1, UPK3A, ABCC9, SOX1, SLC16A8, TNFSF10, MPO, LGALS2, THSD1,
AIPL1, LOC105378220, PMCH, LEP, MEIG1, ADH7, MUC22, CLEC5A, SLC23A3, RFPL2, TRPV3, B3GALT2, FSCN2, ARRDC5, ACTL7A, GATA5, WFDC13, LOC124901872, DEFB131B, H3-5, GPR35, MGAT4D, RHCG, IFIT1B, FOXC1,
ARMCX5-GPRASP2, TMEM270, TEX13C, PEAK3, SPATA31G1, SPMAP1, LOC114841035, SPDYE8, EXOC1L, LOC124903233, CD8B2, SERTM2, TBX10, ASIC3, ULBP1, SLC22A25, IL31RA, CLIP4, DAO, VSX2, SERTAD4, CLDN9, SLAMF6, APOBEC4, C1QL3,
LRRC73, FRK, IL7R, ALG10B, PTCHD3, OVOL1, CCR8, MYOC, PRB4, CD22, NPBWR1, CPZ, PLEKHS1, SPRN, ZEB1, TCEA3, ZNF843, OR52N2, RBM24, SMIM17, NTSR1, FZD1, CTRB1, TBC1D26, GBA3,
OR6C75, EBF2, NIPAL4, TRIM50, CCDC27, WFDC9, GOLGA6C, SLC7A9, MAP3K19, CDC20B, LCNL1, AGXT2, SHOX2, BCO1, KCNK3, LPAR5, PLGLB2, GH1, LMX1B, TMPRSS12, CYP3A43, LRRN4, CNGB1, IFITM10, ANGPTL5,
OR51I2, TTC24, TTC29, RIIAD1, ICAM4, NEUROD2, CORIN, ETV3L, PLA2G2F, APOL1, RNF224, SEL1L2, MOS, WFDC10A, SLC25A34, PLCD4, APOL3, PIK3C2G, CLPSL1, MYOZ1, ANKRD7, PKNOX1, PTAFR, TCEANC2, REST,
DHX40, PITPNM3, TMPRSS5, TMEM240, TAPT1, SPAG4, SUMO4, CD177, SCT, ALDH1A2, DTX3, KNTC1, CSF1, PACRGL, ACACA, CUL4A, LMBR1, TPCN2, PSMG4, PRR22, GLIS2, CCDC30, PSMD14, AMFR, CCDC181,
FGFR3, MIPOL1, LRRC39, ARL16, POP7, APOOL, PTDSS2, FBXW5, ERVH48-1, SAT1, CALCB, PHF20L1, ATP6V1D, GCLM, HAS2, STK26, AKAP13, TRAPPC14, FBXL18, ACTRT3, TGFB1I1, PXDN, AHSA1, WNK1, UTP25,
NFS1, EZR, ALDH9A1

Decreased expression (108):
LBP, AKNAD1, LRRTM1, ZNF624, LYNX1, FXYD3, NR1I2, PSD4, ELF4, TMIGD3, ADAMTS9, ZNF563, CLCNKA, PEAR1, LRG1, OPN1SW, RHOB, C2CD4D, CHL1, BGN, SLC2A2, MYOCOS, MESP2, SPATA9, CD68,
GARIN2, ZMYND12, F7, ADGRD1, HFE, CHRNA4, TMED5, RAB3D, VPS35, ZNF688, ELF3, ZNF442, CRK, SETDB1, SELENBP1, NFE2L3, MOG, FAM186B, IVD, CCDC66, CERS6, EEF1A1, DHFR, DEMA1, GNAI3,
RNF103, ENSA, ZIC3, IQSEC2, SZT2, TMEM200A, PNPT1, SAC3D1, MTUS2, C3orf62, INSIG1, SHF, B3GNT4, NT5E, RABAC1, SPRED1, LMO2, ZBTB20, CDCA4, TBX6, HSD17B3, TAMALIN, PI15, C5AR1, ELFN1,
NUAK2, PROM2, CBR3, FRMPD2, LZTFL1, STX5, NOD1, CAMSAP2, NFIC, IL20RB, NMBR, SRGAP2, TAF9, MPND, CROCC, CARD19, PRELID1, SMIM1, TUBA8, PAICS, TAF4, MAP1B, RABGEF1, ECT2, PEF1,
WDR89, SEPTIN7, CTIF, ARHGAP31, RPS19, PRPF8, CDCA2, PPP1R18

Set: FAM72A
family with sequence similarity 72, member A.  (NCBI Entrez Gene Database, 729533)
